Perturbed factor: PAX3 (DataSet_03_206)
Species: Homo sapiens
Database: KnockTF
Method: differential expression after knockdown or knockout of a transcription factor or cofactor; direction is not given

Most changed genes, in the source's order (500):
AGR3, FGF13, HMCN1, BST2, UGDH, IFI44, NELL2, CMPK2, ST20-AS1, PPIL4, H4C8, PKIB, BLNK, SCUBE2, RLN2, ZNF778, AKR1C3, ARRDC3, ERP27, SYBU, NMI, PAK6-AS1, SAMD9, ASCL1, CEACAM6,
CA2, LAMP3, IRF2, PCDHB2, BCAS1, DCAF17, WDR47, CDCA7L, ZBTB6, PARP3, FANCL, TXNDC16, SLC20A2, SHPRH, GZMM, RPL3L, SOX21, SNX16, ADAM2, CDA, VAV3, RNF166, CNTD1, TEKT2, KHDC1L,
MEIS2, FGF21, GLCE, HHEX, HSPA13, TNFRSF11B, ALG10, AGR2, ACAD8, BNIP3L, IL17F, FLRT3, PCDH19, SNORA72, LOC389765, H2BC4, FAM186B, H2BC21, TMEM31, KRT14, DNAJB14, PCDHA10, CHIC2, PRORSD1P, HEATR5A,
CCR3, MAP1LC3B2, TYROBP, RBM4, SGK1, EPHB6, WNT1, ZNF22-AS1, MTA2, ABCA11P, CSGALNACT1, GBP3, GJD4, PCDHB14, C6orf141, PCDH8, REG3G, ZMYM1, USP20, SLC5A11, DCP1B, FBXO17, ANKRA2, FRAT1, C14orf132,
LOC100130264, ABCA12, CTBS, RBM12B, SPAST, PDIK1L, MAN2B2, KIRREL2, ERRFI1, HAPLN2, ZNF780A, CPE, ZBTB34, ID1, ENO2, HINT3, ATOH1, PLA2G2D, LOC388942, UBE2E2, MITD1, MUC1, ZNF776, ETNK1, DAPL1,
MARCKS, PXDN, CCDC70, DNA2, TBC1D30, TRPV4, SGMS1, SLC16A14, MBOAT1, CRCT1, GPC4, ANKRD13C, UBE2QL1, IGFALS, BTNL8, IMPA1, PRRG4, CNGA4, SEL1L2, NAP1L2, NEIL3, SLC22A1, PAGE1, ZBTB41, TET1,
ZBED4, TNFRSF21, SASH1, CAV1, ELAPOR1, SEMA3C, GMFG, ATP7B, EDA2R, H3C6, HHATL, ACY1, SH3BGRL, H1-1, CELP, ATP1B1, ACTRT2, CCK, WASF3, ZNF782, FOXR1, IFI27, HOXC12, SAXO6, CCR10,
CCNE2, FN3K, INSIG2, C2CD2, AMN1, PHTF1, TIPARP, ZNF490, HOXA5, FKBP1B, COG3, FAM174A, ADAMTSL2, PMAIP1, SPMIP6, C20orf203, PHOSPHO2, SLC25A40, ENPP5, LNPK, ZIC2, ABCA7, IFI44L, DERA, RHPN2,
FRMPD1, AQP5, MBIP, GPR63, GPNMB, BRD1, GBE1, FAM76B, COL3A1, DMRTA1, RAB3IL1, SLC2A10, VTCN1, ENY2, KCNQ2, MUCL1, SKA1, CFAP44, NFKBIZ, CALCR, SPIN4, FBLN7, FZD6, SLC46A3, ZNF708,
WBP2, TH, TNNI2, ZNF304, MACC1, STARD3NL, RAB23, GAN, ROBO1, IL2RG, CDX2, ABCC2, CLSTN2, BEX5, PEBP4, VWCE, CETP, EML1, EOMES, ZNF766, SIDT1, NECAB1, NBEA, C22orf39, TMEM179,
KHDRBS2, ZNF184, KLKB1, IFT74, SLC12A2, CDH18, SCUBE1, TFPI2, NLK, ASGR2, LILRP2, CENPH, OGFRL1, E2F5, ARMC8, AGXT2, MED15, HBZ, LRRC3, AMBN, ADD3, HOXC6, KLHL11, HGC6.3, PYY2,
HSPA4L, SPIN3, SNRNP48, NECAP1, ARL13B, SOCS5, SPATA17, RAB31, SORCS2, HIBCH, MME, SCGB1D2, PRKAG3, TPO, KRT82, CYP11A1, TMEM167B, TRAPPC10, ASB12, NIPA1, CD247, FOLR1, NR4A2, OAS2, SLC22A11,
BMP10, SAMTOR, SDC2, BRAF, STYX, YEATS4, ZCCHC13, H1-2, IFIT3, LAIR2, DYNLRB2, ACTL9, NAIP, CDC23, TMEM50A, PDE6G, GNG8, RSPH1, CDC73, TLR5, TMX3, PHF12, SCT, SPMIP5, HOXD4,
INTS6, HSD17B11, C3orf22, MSL2, PLEKHA5, ATP4A, IL4I1, DHRS7C, RTN4RL2, GGTLC2, AMHR2, DENND4A, USP45, ZNF644, CMA1, TRMT61B, CEMP1, ARFGAP3, WDR37, TNFSF10, CST1, CRYAA, DUSP5, INMT, TSPYL4,
MIR3667HG, SLC4A3, FOS, TWSG1, EFCAB7, HAMP, OXTR, GTF2H2B, MAP2, EXTL2, SECISBP2L, HK2, GPR150, SPEM1, TCN1, MEIG1, FAM90A1, FBXO6, HSPA2, KIF18A, TSHZ1, NR1H3, F8, WDR93, PSMB9,
PBLD, TCF15, C17orf75, WDCP, SLC39A7, SRBD1, ADGRF4, RRM2B, LOC374443, HAND2, VSIG4, RAB30, SPRR2B, SLC38A6, GLMN, PTBP2, SDCBP, WNT10A, MNS1, CPOX, BRME1, IVL, CENPQ, YTHDC2, PDE2A,
C11orf16, HSD17B2, IGSF21, TIGD7, MX2, UBA3, GRB14, ULBP3, LENG9, FBXO16, RNF138, C2orf76, SPAG4, HOXC8, NCEH1, RAI2, CCNYL1, C1orf226, CAB39L, KRT6A, XAGE3, CHIT1, FAM43B, VPS4B, SPC25,
SNHG10, VAMP4, FMO2, KAT2B, CHRND, ZDHHC20, RIPK3, SLC16A9, LOC646214, WDR38, HIBADH, GIP, UGT2B15, PEX11A, ZNF311, SIGLEC5, TPD52, DDHD2, ZNF23, SASS6, HTR3B, KIF15, PCDHB16, PIGB, RPA2,
LIPE, SIRT1, GK2, H2AC17, TBCCD1, LOC730101, H2AC8, MTA1, IFIT2, CPD, P2RX6, FCRLB, SYTL5, NT5C2, ZXDA, INPP4B, CLEC10A, CHMP4C, GPATCH2, KCTD9, ANKRD26, TMEM130, CHI3L2, FBXL4, ORAI3,
ETV2, UTP15, EID2B, STX12, CPA5, ULBP2, UAP1, RAB5C, BCKDK, ODF2, SLC9A7, SCAMP1, LIMS2, NKX2-8, GNPDA2, TIGD1, H2BW2, ATG4A, SLC37A3, CDK5R2, NACAD, BNIP2, SMC2, HSPB2, CD79B
